CPC018 HT29 6H-BRD-K14844937-10.0
Homo sapiens, Enrichr library LINCS L1000 Chem Pert

Set type: genes differentially expressed after treatment with a drug or compound
Resource: https://clue.io/

Up-regulated or higher (14):
AGPAT2 APOA1 MOCS2 NRSN2 NRTN ZNF821 ZNF83 ZNF862 ZNF91 ZNF93 ZNHIT1 ZNRF4 ZP2 ZRSR2

Down-regulated or lower (20):
- HNF4G (hepatocyte nuclear factor 4 gamma)
- ASIC2 (acid sensing ion channel subunit 2)
- SPDL1 (spindle apparatus coiled-coil protein 1)
- ELK4 (ETS transcription factor ELK4)
- IFNA2 (interferon alpha 2)
- DSP (desmoplakin)
- ITGA2B (integrin subunit alpha 2b)
- PPIL2 (peptidylprolyl isomerase like 2)
- AMDHD2 (amidohydrolase domain containing 2)
- PTPRK (protein tyrosine phosphatase receptor type K)
- AQP1 (aquaporin 1 (Colton blood group))
- ACAD8 (acyl-CoA dehydrogenase family member 8)
- BATF (basic leucine zipper ATF-like transcription factor)
- CARMIL1 (capping protein regulator and myosin 1 linker 1)
- ATRX (ATRX chromatin remodeler)
- SH3BP5 (SH3 domain binding protein 5)
- BBIP1 (BBSome interacting protein 1)
- DSG2 (desmoglein 2)
- EEF1D (eukaryotic translation elongation factor 1 delta)
- NOS3 (nitric oxide synthase 3)
